beta-escin-6050
Homo sapiens, Harmonizome dataset CMAP Signatures of Differentially Expressed Genes for Small Molecules

Set type: small molecule perturbation
Association: gene-small molecule associations by differential expression of gene following small molecule perturbation
Measurement: gene expression by microarray

Increased expression (100):
- CSGALNACT1 (chondroitin sulfate N-acetylgalactosaminyltransferase 1)
- A4GNT (alpha-1,4-N-acetylglucosaminyltransferase)
- PRDM9 (PR/SET domain 9)
- DOK4 (docking protein 4)
- GRM8 (glutamate metabotropic receptor 8)
- ADGRE2 (adhesion G protein-coupled receptor E2)
- CDK6 (cyclin dependent kinase 6)
- BST2 (bone marrow stromal cell antigen 2)
- MAGEA4 (MAGE family member A4)
- PIPOX (pipecolic acid and sarcosine oxidase)
- VPS13A (vacuolar protein sorting 13 homolog A)
- FLOT1 (flotillin 1)
- SLC17A6 (solute carrier family 17 member 6)
- KRT83 (keratin 83)
- ACRV1 (acrosomal vesicle protein 1)
- MR1 (major histocompatibility complex, class I-related)
- REM1 (RRAD and GEM like GTPase 1)
- ATN1 (atrophin 1)
- PCBP3 (poly(rC) binding protein 3)
- PHLDA1 (pleckstrin homology like domain family A member 1)
- TTLL7 (tubulin tyrosine ligase like 7)
- GIMAP6 (GTPase, IMAP family member 6)
- RRP12 (ribosomal RNA processing 12 homolog)
- FGF16 (fibroblast growth factor 16)
- CD200 (CD200 molecule)
- PEG10 (paternally expressed 10)
- MAFF (MAF bZIP transcription factor F)
- COQ8B (coenzyme Q8B)
- KLF12 (KLF transcription factor 12)
- VILL (villin like)
- RCAN1 (regulator of calcineurin 1)
- CGA (glycoprotein hormones, alpha polypeptide)
- CEND1 (cell cycle exit and neuronal differentiation 1)
- H6PD (hexose-6-phosphate dehydrogenase/glucose 1-dehydrogenase)
- KCNMB2 (potassium calcium-activated channel subfamily M regulatory beta subunit 2)
- GGA1 (golgi associated, gamma adaptin ear containing, ARF binding protein 1)
- BTF3P11 (basic transcription factor 3 pseudogene 11)
- RGL1 (ral guanine nucleotide dissociation stimulator like 1)
- SNAP25 (synaptosome associated protein 25)
- SLC43A3 (solute carrier family 43 member 3)
- PKNOX2 (PBX/knotted 1 homeobox 2)
- KRT75 (keratin 75)
- TNFAIP3 (TNF alpha induced protein 3)
- EHD1 (EH domain containing 1)
- JADE2 (jade family PHD finger 2)
- HYMAI (hydatidiform mole associated and imprinted)
- ATP1A2 (ATPase Na+/K+ transporting subunit alpha 2)
- KLF13 (KLF transcription factor 13)
- ATF3 (activating transcription factor 3)
- TIMP3 (TIMP metallopeptidase inhibitor 3)
- PCDHGA11 (protocadherin gamma subfamily A, 11)
- ARSD (arylsulfatase D)
- RUNDC3A (RUN domain containing 3A)
- KCNMB1 (potassium calcium-activated channel subfamily M regulatory beta subunit 1)
- ITPR1 (inositol 1,4,5-trisphosphate receptor type 1)
- MTSS2 (MTSS I-BAR domain containing 2)
- LOC284244
- FAM124B (family with sequence similarity 124 member B)
- LRRN2 (leucine rich repeat neuronal 2)
- CHI3L1 (chitinase 3 like 1)
- CDK14 (cyclin dependent kinase 14)
- ZNF710 (zinc finger protein 710)
- ABCC3 (ATP binding cassette subfamily C member 3)
- GSTT4 (glutathione S-transferase theta 4)
- AFF2 (ALF transcription elongation factor 2)
- GAD2 (glutamate decarboxylase 2)
- PLEKHG3 (pleckstrin homology and RhoGEF domain containing G3)
- ZNF137P (zinc finger protein 137, pseudogene)
- COL17A1 (collagen type XVII alpha 1 chain)
- GPR162 (G protein-coupled receptor 162)
- CREBBP (CREB binding lysine acetyltransferase)
- PTPN7 (protein tyrosine phosphatase non-receptor type 7)
- STK24 (serine/threonine kinase 24)
- TCN1 (transcobalamin 1)
- CHRNA10 (cholinergic receptor nicotinic alpha 10 subunit)
- CYP24A1 (cytochrome P450 family 24 subfamily A member 1)
- DLK2 (delta like non-canonical Notch ligand 2)
- EDA (ectodysplasin A)
- MAU2 (MAU2 sister chromatid cohesion factor)
- BIRC3 (baculoviral IAP repeat containing 3)
- PDE10A (phosphodiesterase 10A)
- CD177 (CD177 molecule)
- SLCO1B1 (solute carrier organic anion transporter family member 1B1)
- PRB1 (proline rich protein BstNI subfamily 1)
- SOCS1 (suppressor of cytokine signaling 1)
- TRIM2 (tripartite motif containing 2)
- QTGAL (queuosine-tRNA galactosyltransferase)
- CLCN7 (Cl-/H+ antiporter 7)
- ATF7 (activating transcription factor 7)
- FGB (fibrinogen beta chain)
- GEM (GTP binding protein overexpressed in skeletal muscle)
- ACO2 (aconitase 2)
- C11orf21 (chromosome 11 open reading frame 21)
- NHERF2 (NHERF family PDZ scaffold protein 2)
- SPOCK3 (SPARC (osteonectin), cwcv and kazal like domains proteoglycan 3)
- CNOT2 (CCR4-NOT transcription complex subunit 2)
- PDGFB (platelet derived growth factor subunit B)
- CEMIP (cell migration inducing hyaluronidase 1)
- CROCC (ciliary rootlet coiled-coil, rootletin)
- SPEG (striated muscle enriched protein kinase)

Decreased expression (99):
- ACTL8 (actin like 8)
- ALS2CL (ALS2 C-terminal like)
- ANXA2P3 (annexin A2 pseudogene 3)
- AOC2 (amine oxidase copper containing 2)
- APBB3 (amyloid beta precursor protein binding family B member 3)
- ASIC1 (acid sensing ion channel subunit 1)
- AUH (AU RNA binding methylglutaconyl-CoA hydratase)
- AUTS2 (activator of transcription and developmental regulator AUTS2)
- B3GNT4 (UDP-GlcNAc:betaGal beta-1,3-N-acetylglucosaminyltransferase 4)
- BPHL (biphenyl hydrolase like)
- CABYR (calcium binding tyrosine phosphorylation regulated)
- CACNA1H (calcium voltage-gated channel subunit alpha1 H)
- CACNA2D2 (calcium voltage-gated channel auxiliary subunit alpha2delta 2)
- CATSPERZ (catsper channel auxiliary subunit zeta)
- CCDC91 (coiled-coil domain containing 91)
- CD82 (CD82 molecule)
- CD8A (CD8 subunit alpha)
- CHML (CHM like Rab escort protein)
- CHRNA9 (cholinergic receptor nicotinic alpha 9 subunit)
- CNR2 (cannabinoid receptor 2)
- CNTFR (ciliary neurotrophic factor receptor)
- CPB1 (carboxypeptidase B1)
- CRELD1 (CRELD disulfide isomerase 1)
- DBF4B (DBF4B-CDC7 kinase regulatory subunit)
- DES (desmin)
- DGAT1 (diacylglycerol O-acyltransferase 1)
- DNM3 (dynamin 3)
- EFNA3 (ephrin A3)
- ELSPBP1 (epididymal sperm binding protein 1)
- EN2 (engrailed homeobox 2)
- EPHX2 (epoxide hydrolase 2)
- ERMAP (erythroblast membrane associated protein (Scianna blood group))
- EVA1B (eva-1 homolog B)
- FAM76A (family with sequence similarity 76 member A)
- FMOD (fibromodulin)
- GATA4 (GATA binding protein 4)
- GPR21 (G protein-coupled receptor 21)
- H1-4 (H1.4 linker histone, cluster member)
- H2BC11 (H2B clustered histone 11)
- HOXA4 (homeobox A4)
- IFI35 (interferon induced protein 35)
- IL1RAPL2 (interleukin 1 receptor accessory protein like 2)
- INO80D (INO80 complex subunit D)
- INPP5J (inositol polyphosphate-5-phosphatase J)
- ITGA10 (integrin subunit alpha 10)
- KCNN2 (potassium calcium-activated channel subfamily N member 2)
- KREMEN2 (kringle containing transmembrane protein 2)
- LINC00597 (long independently transcribed non-coding RNA 597)
- LMX1B (LIM homeobox transcription factor 1 beta)
- LRP5L (LDL receptor related protein 5 like (pseudogene))
- LRRC20 (leucine rich repeat containing 20)
- LZTR1 (leucine zipper like post translational regulator 1)
- MAP3K3 (mitogen-activated protein kinase kinase kinase 3)
- MBTPS2 (membrane bound transcription factor peptidase, site 2)
- MRPL52 (mitochondrial ribosomal protein L52)
- MTA2 (metastasis associated 1 family member 2)
- MTNAP1 (mitochondrial nucleoid associated protein 1)
- N4BP3 (NEDD4 binding protein 3)
- NOL10 (nucleolar protein 10)
- NOL12 (nucleolar protein 12)
- NRSN2 (neurensin 2)
- OGFRL1 (opioid growth factor receptor like 1)
- OVGP1 (oviductal glycoprotein 1)
- OVOL1 (ovo like transcriptional repressor 1)
- PACS1 (phosphofurin acidic cluster sorting protein 1)
- PAOX (polyamine oxidase)
- PIM1 (Pim-1 proto-oncogene, serine/threonine kinase)
- PIM2 (Pim-2 proto-oncogene, serine/threonine kinase)
- PPP1R9A (protein phosphatase 1 regulatory subunit 9A)
- RASAL1 (RAS protein activator like 1)
- RNF208 (ring finger protein 208)
- RPGRIP1L (RPGRIP1 like)
- SEMA6D (semaphorin 6D)
- SIPA1 (signal-induced proliferation-associated 1)
- SLC22A14 (solute carrier family 22 member 14)
- SLC3A1 (solute carrier family 3 member 1)
- SLC66A1 (solute carrier family 66 member 1)
- SMPDL3B (sphingomyelin phosphodiesterase acid like 3B)
- SPAG4 (sperm associated antigen 4)
- SPIDR (scaffold protein involved in DNA repair)
- SPTBN2 (spectrin beta, non-erythrocytic 2)
- ST3GAL5 (ST3 beta-galactoside alpha-2,3-sialyltransferase 5)
- STIM1 (stromal interaction molecule 1)
- STK16 (serine/threonine kinase 16)
- TFF2 (trefoil factor 2)
- TMA16 (translation machinery associated 16 homolog)
- TNFRSF8 (TNF receptor superfamily member 8)
- TRDMT1 (tRNA aspartic acid methyltransferase 1)
- TRPV1 (transient receptor potential cation channel subfamily V member 1)
- TSPYL2 (TSPY like 2)
- VIPR1 (vasoactive intestinal peptide receptor 1)
- VPS50 (VPS50 subunit of EARP/GARPII complex)
- XK (X-linked Kx blood group antigen, Kell and VPS13A binding protein)
- ZBTB48 (zinc finger and BTB domain containing 48)
- ZFHX4 (zinc finger homeobox 4)
- ZNF41 (zinc finger protein 41)
- ZNF480 (zinc finger protein 480)
- ZNF862 (zinc finger protein 862)
- ZNHIT2 (zinc finger HIT-type containing 2)
